SNORD14E OE human GSE23702 sample 1568
Homo sapiens, Enrichr library Gene Perturbations from GEO

Study: GSE23702
Set type: genes differentially expressed after knockdown, knockout, mutation or overexpression of the named gene
Resource: http://www.ncbi.nlm.nih.gov/geo/

Up-regulated or higher (336):
SNORD115-21, SPP1, LOC441178, KRTAP6-1, C4orf33, ZPBP2, RGSL1, CLGN, ITIH2, FAM47E, IFI44, ZNF610, ID2B, SNORD116-9, RPL23AP53, TMEM71, QPCT, F2RL2, DTX4, MIR124-3, CDHR3, GABRG1, SPAG17, SPMIP11, SNORD115-7,
DUSP3, ADH7, MIR302A, GSTA4, PCAT4, SLC2A6, SERPINB7, SPATA4, FBXO48, MIR215, PLA2G7, LPA, SUGT1P3, PLSCR4, SSX1, ZNF204P, SEC14L3, ARL13A, NPY4R, SLCO1B3, GYPB, C3AR1, SNORD113-4, PTPN4, SLC7A13,
SMCO1, LOC651959, ATP1B1, MIR30B, OR2M7, AP4S1, MIR485, ABCA1, LAMB3, SEMA7A, SPATA6, IL18, CPO, SNORD13P1, OR13D1, OOSP2, ASCL2, GPR34, CCL20, ADAM21, MUC15, OR1E2, LOC100131195, SLC6A8, LOC101928885,
CCR4, YPEL5, SNORA59A, GREB1L, DCSTAMP, PTGES, IL18R1, CCDC148, SWT1, LRRC69, TTTY11, ENOX1, FCGR2A, PDLIM1, ZNF587, TRAF5, LIPT1, KIR3DX1, CLDN20, ZBED8, OR8G1, ART3, L1TD1, TMPRSS11F, LINC01152,
MMP8, FAM153CP, SPATA31D3, MIR148A, BCORP1, CAPNS2, PSG1, LINC02903, MIR28, GJA1, GRIN2B, RAG1, SLC25A4, FLJ45825, C5orf46, BCO1, EFHC2, IFNA10, CPA2, TAS2R46, OR5P2, IFNB1, FLJ45950, CELA2B, CDC14C,
MPV17L, CABCOCO1, OSTN, ADGRB3, C16orf46, HESX1, GALNTL5, SMAD3, CCDC73, DNAI7, LOC100128175, LOC101928673, THBS1, AMPD1, DDIT4, SLAMF6, OR4S2, OR4K13, CEACAM1, OR1D5, KCTD19, LYRM9, ZNF519, NFKBIA, CLIC4,
RBFOX1, KLK11, LOC100132319, XKR9, AQP9, BAAT, SYTL5, CXorf66, LRRC39, LOC100129395, FLJ45079, SNORD115-4, LIPJ, CXCL8, LUM, KERA, GLOD5, SLC9B1, GPR84, LALBA, ASB2, SNORD116-1, CR1, MIR146A, ZNF846,
LINC01963, PCOTH, MIR1-2, CTAGE1, MIR186, CFHR1, BDNF, OR5H2, LILRA5, LOC100049716, CLDN8, SNORD116-25, SMIM45, LIPI, ANKRD20A1, OK/SW-CL.36, WFDC9, NDNF, NMBR, LXN, AKR1C2, CLLU1, ZNF705A, LCE2C, LOC100509814,
FAM216B, LOC100132099, RGS13, TAAR6, ATP6V1C2, MIR96, FREM3, PCDHB7, SNORD116-13, CFHR3, ODAPH, CT45A1, SNORD115-14, RIMBP2, LOC100129924, MRO, LRRK2, TPTE2P3, UGT2B4, OR4P4, LOC100129345, WNT5A, OR5D14, C6orf58, OR10AG1,
OR1N2, LOC439938, MSTN, OR5T3, SMCO3, CXCL10, RASA4, RNY4, P2RY14, LOC100128922, PCDHB8, GJA9, TTC7B, C4orf36, SPANXN3, OR8K5, FLT1, KRTAP7-1, ARHGAP19-SLIT1, MYBL1, NANOGNB, IRF6, SAGE1, RNASE2CP, MIR33A,
NOSTRIN, KRTAP20-3, OR2T8, OR6C70, GUCA1C, RNU4-1, C1orf146, CLEC4E, CCNYL2, SACK1A-AS1, TSGA10, RNF133, RFPL1, HEATR4, SNRPD2P2, DEFB104B, RUNX2, PIWIL2, CHRNA9, NR1I3, OR7D2, FBXO47, TAC3, VN1R4, CYP1B1,
SLC10A5, RIGI, HP, STEAP4, CRYGD, TAS2R1, OR2T10, ICAM1, CA14, ADGRE3, MIR29A, FLJ33534, PRO2964, STBD1, ZSCAN5B, MIR429, ALDOC, NFKB2, DSERG1, FER1L6-AS1, SNORD116-19, MB, OR51B6, ADGRL4, MYCNOS,
PMP2, CLIC5, SPRR4, ZMAT3, SYT9, OLFM3, C2orf66, OR52B4, SERPINB2, COX7B2, MIR181A2, CCDC54, GPR19, C3, SPATA45, MIR153-1, LRRC19, OR52E8, TNFAIP3, UBL4B, ZBTB41, VIM, SERPINA13P, SPDYE4, MEIG1,
OR2K2, HBB, SLC2A3, MIR302B, OR6Y1, DEFB129, FGG, KIAA1210, TAS2R43, OR7G2, TC2N

Down-regulated or lower (264):
ABHD1, ADCY5, ADGRG6, AKR1C3, ALK, AMER2, ANKRD18DP, ANKRD54, ANP32D, AOPEP, APOBEC1, AS3MT, ASCL3, ASTE1, ATF3, ATP2B2, ATP7B, BAIAP3, BBS10, BDKRB2, BICC1, BRD3OS, C14orf39, C1QTNF3, C3orf49,
C3orf52, C8B, C9orf85, CAPZA3, CCDC34, CCDC66, CDH16, CEBPZ, CENPQ, CEP83, CHAC2, CIMIP2C, CNN1, CSPG4, CST6, CST9, CT83, CUZD1, CYB5R5, DCUN1D4, DGCR6L, DNAI2, DPPA5, EFL1P1, EFNA1,
ELAPOR1, ELP6, EMC9, EPCAM, EPYC, ERVFC1-1, EXOC6B, FAM180A, FAM228A, FAM86C1P, FBLL1, FBXW10B, FERRY3, FGF13, FLJ25715, FLJ44838, FLJ44896, FMN1, FRK, GAGE2E, GAS5, GBA1LP, GBA3, GK3, GLI2,
GLT8D2, GPC6, GPR171, GTSF1L, H1-10-AS1, H2AC1, H2AC14, H4C4, HBE1, HBZ, HSD17B14, HSD17B6, HSP90AA6P, HTR7, IFT74, IL1R1, ING2, KATNAL2, KCNK10, KCNK9, KCNQ4, KDM5D, KIF25, KRT12, KRT25,
KRT6A, KRTAP5-6, LEFTY1, LHX9, LINC00304, LINC00328, LINC00670, LINC00917, LINC01165, LINC02901, LOC100128288, LOC100288884, LOC100996333, LOC101929762, LOC399898, LRRC27, LRRC37B, LTF, LVRN, MAP2K7, MCHR1, MEIS3, METTL18, MIR122, MIR15A,
MIR431, MPC1L, MPEG1, MROH6, MT1DP, MT1M, MT4, MYL4, N4BP3, NDUFB6, NELL2, NR1H4, NSMF, NTS, OCA2, OLAH, OPN1SW, OR10H2, OR10J5, OR14I1, OR1F2P, OR2H2, OR2V2, OR3A1, OR52E2,
OSER1, PDE8B, PDHA1, PLA2G10, PLAC8L1, POP1, PPID, PRDM14, PRIMPOL, PRKG1, PRR23C, PRSS3, PTGFR, PTPRH, PTX3, RBP4, REDIC1, RILPL1, RIPK3, RNF212, RNFT2, RNU5A-1, RNU5B-1, RNU5D-1, RNU5F-1,
RP9, RTP2, SACK1G, SERHL2, SFPQ, SH3TC2, SIGLEC11, SIGLEC14, SIGLEC9, SKCG-1, SLC16A6, SLC24A5, SLC29A4, SLC4A4, SLC6A14, SLCO1B7, SMIM21, SNORA1, SNORA20, SNORA23, SNORA2A, SNORA36A, SNORA4, SNORA41, SNORD115-41,
SNORD116-15, SNORD116-21, SNORD116-22, SNORD14E, SNORD22, SNORD25, SNORD27, SNORD37, SNORD45B, SNORD49A, SNORD49B, SNORD5, SNORD50B, SNORD51, SNORD78, SNORD79, SNORD8, SNRPF, SNTN, SNX24, SOX14, SPAG8, SPATA41, SPRR1B, SRD5A2,
STEAP1B, STPG4, STRIP2, SYNPR, TAC4, TAFA1, TAS2R9, TBC1D31, TBC1D32, TCAF1, TCP11L2, TEC, TFAP2C, THUMPD3-AS1, TMIGD1, TNFSF15, TRNT1, TSPAN4, TSPAN5, TUBGCP5, UBE2Q2, UBL4A, UGT2B17, WTIP, XYLB,
ZBTB9, ZFP69, ZNF155, ZNF157, ZNF230, ZNF252P, ZNF443, ZNF48, ZNF544, ZNF667-AS1, ZNF675, ZNF682, ZNF879, ZNF90
